Gene list: MGS1104 Murine C2C12 myotube 4p5d diff InhibitionERK5 v 0d diff GSE25827
Species: Mus musculus
Database: Enrichr library SysMyo Muscle Gene Sets
Study: GSE25827
Set type: genes differentially expressed in disease samples or models against controls
Resource: http://sys-myo.rhcloud.com/

Down-regulated or lower (110):
- Ada (adenosine deaminase)
- Alcam (activated leukocyte cell adhesion molecule)
- BC055324
- Ca8 (carbonic anhydrase 8)
- Ccdc34 (coiled-coil domain containing 34)
- Ccne1 (cyclin E1)
- Cd24a (CD24a antigen)
- Cda (cytidine deaminase)
- Cdc25c (cell division cycle 25C)
- Cdc45 (cell division cycle 45)
- Cdc7 (cell division cycle 7)
- Cep192 (centrosomal protein 192)
- Cmc2 (C-X9-C motif containing 2)
- Cxcl1 (C-X-C motif chemokine ligand 1)
- Dctpp1 (dCTP pyrophosphatase 1)
- Depdc1b (DEP domain containing 1B)
- Depdc7 (DEP domain containing 7)
- Dna2 (DNA replication helicase/nuclease 2)
- Dpy30 (dpy-30, histone methyltransferase complex regulatory subunit)
- Dut (deoxyuridine triphosphatase)
- Eme1 (essential meiotic structure-specific endonuclease 1)
- Emg1 (EMG1 N1-specific pseudouridine methyltransferase)
- Enoph1 (enolase-phosphatase 1)
- Enpp3 (ectonucleotide pyrophosphatase/phosphodiesterase 3)
- Epha2 (Eph receptor A2)
- Espl1 (extra spindle pole bodies 1, separase)
- Exo1 (exonuclease 1)
- Exosc8 (exosome component 8)
- Ezh2 (enhancer of zeste 2 polycomb repressive complex 2 subunit)
- Faap24 (Fanconi anemia core complex associated protein 24)
- Fancb (Fanconi anemia, complementation group B)
- Fen1 (flap structure specific endonuclease 1)
- Fignl1 (fidgetin-like 1)
- G6pdx (glucose-6-phosphate dehydrogenase X-linked)
- Gar1 (GAR1 ribonucleoprotein)
- Gins1 (GINS complex subunit 1)
- Gins2 (GINS complex subunit 2)
- Gmnn (geminin)
- Hat1 (histone aminotransferase 1)
- Haus1 (HAUS augmin-like complex, subunit 1)
- Hells (helicase, lymphoid specific)
- Hey1 (hairy/enhancer-of-split related with YRPW motif 1)
- Hhip (Hedgehog-interacting protein)
- Hirip3 (HIRA interacting protein 3)
- Hmgn5 (high-mobility group nucleosome binding domain 5)
- Lgr6 (leucine-rich repeat-containing G protein-coupled receptor 6)
- Lmnb1 (lamin B1)
- Lrwd1 (leucine-rich repeats and WD repeat domain containing 1)
- Macroh2a1 (macroH2A.1 histone)
- Mbnl3 (muscleblind like splicing factor 3)
- Mcph1 (microcephaly, primary autosomal recessive 1)
- Metrn (meteorin, glial cell differentiation regulator)
- Mrpl18 (mitochondrial ribosomal protein L18)
- Mtap (methylthioadenosine phosphorylase)
- Mthfd1 (methylenetetrahydrofolate dehydrogenase (NADP+ dependent), methenyltetrahydrofolate cyclohydrolase, formyltetrahydrofolate synthase)
- Nap1l1 (nucleosome assembly protein 1-like 1)
- Ndc1 (NDC1 transmembrane nucleoporin)
- Nrm (nurim (nuclear envelope membrane protein))
- Nup155 (nucleoporin 155)
- Nup85 (nucleoporin 85)
- Nup93 (nucleoporin 93)
- Odc1 (ornithine decarboxylase, structural 1)
- Orc6 (origin recognition complex, subunit 6)
- Pafah1b3 (platelet-activating factor acetylhydrolase, isoform 1b, subunit 3)
- Pask (PAS domain containing serine/threonine kinase)
- Paxip1 (PAX interacting (with transcription-activation domain) protein 1)
- Pcolce2 (procollagen C-endopeptidase enhancer 2)
- Pif1 (PIF1 5'-to-3' DNA helicase)
- Pkp2 (plakophilin 2)
- Pmf1 (polyamine-modulated factor 1)
- Pola2 (polymerase (DNA directed), alpha 2)
- Pold1 (polymerase (DNA directed), delta 1, catalytic subunit)
- Pole (polymerase (DNA directed), epsilon)
- Pole2 (polymerase (DNA directed), epsilon 2 (p59 subunit))
- Rpa2 (replication protein A2)
- Polr3g (polymerase (RNA) III (DNA directed) polypeptide G)
- Pop1 (processing of precursor 1, ribonuclease P/MRP family, (S. cerevisiae))
- Ppil1 (peptidylprolyl isomerase (cyclophilin)-like 1)
- Prmt5 (protein arginine N-methyltransferase 5)
- Prps1 (phosphoribosyl pyrophosphate synthetase 1)
- Rcc1 (regulator of chromosome condensation 1)
- Recql4 (RecQ protein-like 4)
- Rfc3 (replication factor C (activator 1) 3)
- Ripk2 (receptor (TNFRSF)-interacting serine-threonine kinase 2)
- Rpa1 (replication protein A1)
- Rpa3 (replication protein A3)
- Rrm1 (ribonucleotide reductase M1)
- Rtel1 (regulator of telomere elongation helicase 1)
- Sfxn1 (sideroflexin 1)
- Sgk1 (serum/glucocorticoid regulated kinase 1)
- Slc16a13 (solute carrier family 16 (monocarboxylic acid transporters), member 13)
- Slc25a10 (solute carrier family 25 (mitochondrial carrier, dicarboxylate transporter), member 10)
- Spag5 (sperm associated antigen 5)
- Srpk1 (serine/arginine-rich protein specific kinase 1)
- Ssrp1 (structure specific recognition protein 1)
- Steap1 (six transmembrane epithelial antigen of the prostate 1)
- Suv39h1 (suppressor of variegation 3-9 1)
- Syne3 (spectrin repeat containing, nuclear envelope family member 3)
- Tcerg1 (transcription elongation regulator 1 (CA150))
- Tex30 (testis expressed 30)
- Tfdp1 (transcription factor Dp 1)
- Tinf2 (Terf1 (TRF1)-interacting nuclear factor 2)
- Tipin (timeless interacting protein)
- Tjp2 (tight junction protein 2)
- Tk1 (thymidine kinase 1)
- Tubg1 (tubulin, gamma 1)
- Vrk1 (vaccinia related kinase 1)
- Wdhd1 (WD repeat and HMG-box DNA binding protein 1)
- Wrnip1 (Werner helicase interacting protein 1)
- Zwint (ZW10 interactor)
